Organism: Homo sapiens
Source: Harmonizome dataset NIBR DRUG-seq U2OS MoA Box Gene Expression Profiles
Set type: drug perturbation
Association: gene-drug perturbation associations by differential expression of gene following drug perturbation
Measurement: gene expression by RNA-seq

Increased expression (11):
- ATOX1 (antioxidant 1 copper chaperone)
- BOP1 (BOP1 ribosomal biogenesis factor)
- RPLP2 (ribosomal protein lateral stalk subunit P2)
- HCFC1R1 (host cell factor C1 regulator 1)
- ENAM (enamelin)
- PMEPA1 (prostate transmembrane protein, androgen induced 1)
- MTLN (mitoregulin)
- UQCR11 (ubiquinol-cytochrome c reductase, complex III subunit XI)
- ADCK5 (aarF domain containing kinase 5)
- VPS28 (VPS28 subunit of ESCRT-I)
- NDUFA3 (NADH:ubiquinone oxidoreductase subunit A3)

Decreased expression (18):
- DHRS2 (dehydrogenase/reductase 2)
- RBPJ (recombination signal binding protein for immunoglobulin kappa J region)
- PMF1-BGLAP (PMF1-BGLAP readthrough)
- KAT5 (lysine acetyltransferase 5)
- POLE4 (DNA polymerase epsilon 4, accessory subunit)
- CRTC3 (CREB regulated transcription coactivator 3)
- FAM20C (FAM20C golgi associated secretory pathway kinase)
- RNF41 (ring finger protein 41)
- ATP6V0C (ATPase H+ transporting V0 subunit c)
- SFTPA2 (surfactant protein A2)
- ANP32B (acidic nuclear phosphoprotein 32 family member B)
- HEXIM1 (HEXIM P-TEFb complex subunit 1)
- STMN1 (stathmin 1)
- GLG1 (golgi glycoprotein 1)
- RRAD (RRAD, Ras related glycolysis inhibitor and calcium channel regulator)
- RRM2 (ribonucleotide reductase regulatory subunit M2)
- NUDT15 (nudix hydrolase 15)
- ATF6 (activating transcription factor 6)

Gene set: AB-33-EM56_0.01uM
Dose=0.01uM (Novartis)
